# HIF1A KD HUMAN GSE54360 CREEDSID GENE 2881 DOWN

Organism: Homo sapiens
Source: ChEA3 benchmark signatures
Content: genes that go down after a single transcription factor is knocked out, knocked down or overexpressed (GEO study)

Genes (299):
CARMIL1, ITIH2, SNORD74, TUBB, SLC2A3, RACK1, SNORA16A, APOC2, LYZ, UBB, TRMT112, PSMA6, P4HA1, ERRFI1, ZIM2, EEF1A1, MRPL21, DCAF12, PSMB7, H2AC7, DHCR24, MIF, RPL8, RPS16, HIF1A,
SNORD94, RPL30, EEF1B2, SNORD45B, MICOS10, PERP, LOX, RPS21, NDRG1, SNORA49, RNA18S5, RPL11, TMEM45B, C5, PKDCC, PDK1, KRT8, COA1, ALDH1A1, RPS27A, RPLP2, RALGAPA2, RN7SK, RPL3, SNORD64,
SLC2A2, LDHA, ATP9A, SCARNA6, H2BC20P, RPL13AP5, UGT2B10, PPIAL4A, RPLP0, SLC7A5P1, UNC93A, NBPF8, ADAMTS2, RPS2, GATM, RNU4-2, POLRMT, ITIH3, RPL38, FGG, PDZK1, OSBPL10, TMED2, FGL1, HNRNPA1P33,
SSTR5-AS1, G6PC1, SLC35F2, SNORD95, FTH1, ALPK2, GPX2, RPL18, SNORD104, SNORA71D, TUBB1, RPL37A, NEDD8, SNORA24, GPC3, SSR2, SNORA52, SNORA68, RPL15, FGA, CCT7, SPATA31A1, SFN, PEG10, OSTC,
SNORA50A, PAIP2B, RNU4-1, EIF1, SNORA37, SNORD41, AFP, TUBA1B, SNORA71C, COX7A2, MEP1A, SNORD3D, SLC38A2, RNU4ATAC, APOH, SNHG29, RPL24, TMSB10, PATJ, ILF2, SLIRP, HAL, ALB, H2AC20, NOC2L,
RPS5, CANX, CDH1, UBC, ATP5F1A, APOB, COX5A, FOXD4L4, SERPINA1, RPLP1, SNORD105, SNORD55, SNORD83B, RPS3, KRT19, UBA52, RPL35, AHCY, RPS14, IGFBP1, ARL6IP1, ADGRL2, SNORA21, CP, HSP90B1,
SCARNA17, MYC, RELN, SEC61A1, RPS28, MAL2, PKM, SNORD32A, MBNL3, SNORD35A, RPL27, MYL6, BSG, TRIM71, SNORA60, RPS25, RPS6, EIF3I, SNORD46, RPL5, ALDOA, BPIFB2, GPI, SNORA71A, RPS18,
YWHAQ, PSMB2, RPL41P5, SCARNA16, RPL18A, PRDX1, EIF3CL, NDUFS5, BNIP3L, SNORA57, AGR2, FABP1, RPL10, SNORD15B, RNF181, PFDN5, ATP5MC1, FDFT1, H2AC4, HNRNPA1P10, SNORA74A, RPL29, C3, NASP, PARK7,
RPS15A, RPSA, RPS19, SLC19A3, NDUFA1, RPS4X, SNORA62, P4HB, SNORD6, LAPTM4A, EIF3K, SCARNA5, ARFGEF3, UROD, MST1L, SNORA23, GLUD2, RPS8, VKORC1, DDOST, RPL39, RN7SL1, H3C7, RIMKLA, HSPA8,
NUTF2, PLOD2, A2M, FGB, THOP1, HSD17B2, FXYD3, FTL, SNORA73A, PFKFB4, SNORA48, ACTG1, APOA2, WT1, UQCRHL, LGALS2, RPL13A, RPS17, H3C2, RPS11, CDO1, SPTSSB, PLEKHH2, STT3A, SMG1P3,
PROM1, MARCKS, SCARNA13, FN1, RMRP, ALDH1L2, HK2, PPIB, SEMA6A, H4C4, HNF1A-AS1, CCL16, SNORA3A, TUBA1C, CPED1, RPS20, SNORA64, EEF2, LRRTM4, SLC22A10, SCARNA7, SNORA54, DAD1, RPL35A, AKR1D1,
AKR1C2, SNORA20, COX6A1, NUCLEOLIN, RPS12, SNORD33, H1-4, GAPDH, YBX1, RPS4Y1, ALCAM, ELOVL7, PLAC8, GPHA2, ENO1, H2AC18, GDA, RPL6, TF, TXNIP, ATP5F1B, FOLH1, GUSBP1, SNORD57
